Organism: Homo sapiens
Source: Enrichr library RNAseq Automatic GEO Signatures Human
Set type: genes differentially expressed between conditions of a GEO RNA-seq study

Up-regulated or higher (250):
ABCF2, ADRM1, AJUBA, ALPP, AMER1, ANKRD33B, ASB6, ATAD3B, ATOH8, ATP13A3, ATP1B3, AVPI1, BAG2, BAZ1B, BYSL, C1QBP, C3, CAPN15, CASP9, CAVIN1, CBX2, CCDC86, CCND1, CCND3, CCT5,
CCT6A, CD44, CDC25A, CDK12, CDV3, CGA, CHORDC1, CHST3, CHSY1, CLUH, COL15A1, COTL1, CSF1, CTPS1, CUL4A, CYP1B1, DCBLD2, DDIT4, DDX21, DDX31, DDX56, DHX33, DHX34, DHX37, DIAPH1,
DKC1, DKK1, DNAJA1, DNAJA2, DNAJB1, DPH2, DRAM1, DUSP2, DUSP4, DUSP7, ECEL1, EFHD2, EHD1, EIF4A1, EPAS1, EPGN, EPHA2, ETF1, EXOSC4, FABP5, FAM107B, FJX1, FKBP4, FN1, FOXK2,
FRMD3, FST, GATA2, GCLM, GEMIN4, GEMIN5, GJC1, GPAT3, GPATCH4, GRPEL1, GRWD1, GSPT1, GTF3C4, HEATR1, HK2, HMGA1, HNRNPAB, HNRNPF, HSP90AB1, HSPA1A, HSPA1B, HSPA8, HSPD1, ID1, ID3,
IER5L, IL27RA, IMP4, IPO4, IRAK1, ITGA2, ITGA6, ITGB5, LARP1, LRP8, LYAR, MAK16, MAP2K3, MARS2, MCTP2, MID1, MID1IP1, MIEF1, MLX, MPRIP, MRTO4, MTA2, MTCL2, MTHFD2, MYBBP1A,
NAA50, NAMPT, NAT10, NCLN, NFKB1, NFKB2, NFKBIA, NIP7, NKRF, NOB1, NOC3L, NOL11, NOL6, NOLC1, NOP14, NOP16, NOP2, NOP56, NPAS2, NQO1, NRG1, NSUN2, NUAK1, NUCLEOLIN, OASL,
ODC1, OSMR, PA2G4, PABPC4, PDCD11, PGAM5, PHF23, PLCL2, PLK2, PNO1, POLR1B, POLR1E, POP1, PPAN, PPIF, PRMT1, PSMD11, PTDSS1, PTGES, PTGS2, PWP2, QTRT2, RBM14, RELT, REXO4,
RFTN1, RRP1, RRP12, RRP1B, RRP9, RRS1, RSL1D1, SACK1H, SBNO2, SEH1L, SELENOI, SERPINE2, SET, SLC16A6, SLC1A5, SLC5A6, SLC7A1, SLCO4A1, SMAD6, SOCS3, SPOCK1, SQSTM1, SRM, SRPRB, SRXN1,
STARD7, STC2, STK17A, TATDN2, TBL1X, TCOF1, TEAD4, TESC, TFPI2, TFRC, TLCD3A, TLE3, TMEM201, TNFRSF10A, TNFRSF11B, TNFRSF12A, TNFRSF21, TOMM40, TOP1, TPBG, TRAF2, TRIB3, TRIM27, TRIM47, TSKU,
TSR1, TTL, TTLL12, TUBA1B, TUBA1C, TUBB, TUBB4B, TUBB6, TWNK, TXNRD1, UBE2O, UBL4A, UBTF, URB2, UTP14A, UTP4, WDR3, WDR43, WDR77, WWC3, XPO6, YWHAG, ZFR, ZNFX1, ZYX

Down-regulated or lower (250):
ABCA1, ABLIM1, ABTB1, AC013461.1, ADAM9, ADAMTS5, ADAMTS6, ADGRG1, ADGRG2, AFF1, AHNAK2, AHSA2P, AKAP9, ALDH3B1, ANKRD12, ANXA1, AP000769.1, ARID5B, ASPM, ATF7IP, ATOSA, ATRX, B4GALT4, BACH1, BAZ2B,
BMF, BNIP3L, BOD1L1, BRD8, C11orf68, C1orf198, C21orf58, C5AR2, CALCOCO1, CALCOCO2, CALD1, CASP8AP2, CCDC14, CCDC18, CCDC80, CCDC82, CCDC88A, CCDC9B, CCN2, CCN5, CCNG2, CD82, CDA, CDK5RAP3, CDKN1C,
CDKN2B, CENPC, CENPE, CENPF, CEP295, CEP44, CFH, CITED2, CLK1, CLU, COL18A1, COL1A1, COL3A1, COL4A3, COL4A4, COL4A5, COL5A1, COL7A1, CORO6, CPA4, CPLANE1, CREB3L2, CREBRF, CSDC2, CTC-295J13.3,
CTTNBP2NL, DAB2, DDB2, DENND3, EFHC1, ELF3, EPM2AIP1, EPPK1, ETAA1, EYA4, FAM76B, FBXO32, FMN1, FNIP1, FOXO4, FOXP1, GABRE, GCC2, GEM, GLCCI1, GLUL, GOLGA4, GOLGA8A, GOLGA8B, GOLGB1,
GREM1, GSN, GTPBP2, H1-0, H1-10, HBP1, HDAC6, HMMR, IFT80, IGFN1, IGSF10, ING4, IRS2, ITGB8, ITPRID2, JMJD1C, JMY, KCNG1, KIF14, KIF18A, KIF20B, KLF6, KLF7, KLF9, KLHL24,
KNTC1, LAMB3, LBH, LDLRAD4, LMO7, LRP1, LUC7L3, MAP2, MAP7, MBNL2, MEF2D, MFAP2, MIS18BP1, MLXIPL, MTMR9LP, MUC16, MXD3, MYO15B, NEDD9, NFATC4, NFKBIZ, NPNT, NR1D2, NR4A1, NR4A2,
NRBP2, NREP, NUDT6, OBSCN, OBSL1, OLFML2A, OPLAH, OSBPL9, PAX6, PCDHAC2, PCMTD1, PCMTD2, PDCD4, PDE1C, PI15, PIM1, PINK1, PJA2, PLCXD2, PLEKHA5, PMP22, PNISR, PNMA2, PNN, PNRC1,
PPL, PRUNE2, RAB26, RB1CC1, RDX, RESF1, RHPN1, RICTOR, RMI2, RNF150, RNF19A, RNF44, RNPC3, RSRP1, S1PR3, SACK1A, SALL4, SAMD9, SCARA3, SCN1A, SELENBP1, SEMA3C, SERPINE1, SESTD1, SGMS1,
SGO2, SGSM2, SLC22A3, SLC44A2, SLC48A1, SLCO2A1, SPC24, SPEG, SPINK13, SRSF11, SRSF5, SSC5D, STAC2, STAT2, SYTL5, TBC1D8B, TCIRG1, TENM1, TMEM198B, TNFAIP3, TNS1, TNS2, TOGARAM2, TP53INP1, TP53INP2,
TPR, TRIM52, TSPYL4, TUB, TXNIP, UACA, UBALD2, UBXN4, ULK1, USP53, VAMP1, VGLL3, VMP1, VPS13A, WIPF1, WSB1, XPC, YPEL5, ZFC3H1, ZFX, ZKSCAN8, ZNF300, ZNF302, ZNF33B, ZRANB2

Set: Transcriptomal Late Penetrating Peptides GSE148689 3
Study: GSE148689
